Organism: Homo sapiens
Source: Harmonizome dataset LINCS L1000 CMAP CRISPR Knockout Consensus Signatures
Set type: gene perturbation
Association: gene-gene associations by differential expression of gene A following perturbation of gene B
Measurement: gene expression by L1000 assay

Increased expression (250):
DNAJA3, KRT5, HOPX, CXCL14, KRT14, IFI27, KRT17, IFI6, KRT6A, GNAS, TUBB2A, AQP3, NFATC3, KRT15, APLP2, SPRR1B, PKP1, ARNT2, A2M, GJA1, KRT6B, EIF5A, EIF2S3, SCGB2A2, XPO7,
LMO3, RGCC, HMGCS1, SCGB1A1, RNASE1, CASP2, HAL, MT1M, GAL, S100A2, HK1, BPHL, MT1G, SELL, SFN, PRAME, CD36, GLUD1, CNN3, OAS2, AQP1, LAMP3, WASHC4, DCLK1, KRT1,
SLC16A1, JCHAIN, MX1, FXYD3, HEY1, TRIM29, IL1RN, TUBB2B, DKK1, MSMO1, IFIT2, DAXX, CD52, IFI44L, XIC, ALDH5A1, RSAD2, TFPI, H2BC5, USP18, NFAT5, MT1E, CRABP1, SERPINB5, SPARC,
MT1X, RPN2, MAF, ARL6IP1, ERGIC2, IFIT1, MXI1, SFTPA2, IFIT3, CST6, SAT1, SPINK2, LYPD3, MX2, PLK1, CSTA, CHN1, TAL1, CPA3, FGB, SCRG1, CD40, COPS7A, SPINK5, MS4A1,
ERAP1, ISG15, MARCKSL1, GRB7, TYRP1, SEC62, RAPGEF2, PPBP, DEPP1, KDM5A, SERPINB9, VSNL1, GLUD2, SFTPC, TMEM45A, HSD17B6, IDH1, FGG, KRT16, CHI3L2, GANAB, MAOA, LIMS1, MT1H, NVL,
LBH, CD59, TFR2, MSMB, MIA, PDE4B, WNK1, SPOCK1, IKBKE, CLCN3, TACSTD2, ADGRG6, KRT10, MARCKS, LY6D, PTPRZ1, LCP1, CHPT1, MT1F, RPS5, DDX17, UXT, KRT2, PLPPR4, DSC2,
ZNF750, SIRT3, DSG1, ATP6V1A, P4HB, ADD2, KRT13, PGAP3, MYBPC1, H2AC8, COL2A1, PRSS21, SPTA1, TNFAIP6, HSP90AA1, NTRK2, LRRN3, ADIRF, CALML3, SPRR1A, CXADR, PLEKHA5, LORICRIN, MT1HL1, EPB42,
ORC1, MARF1, LINC00623, PGRMC2, CRYBG1, DKK3, FAXDC2, OASL, GYPA, ALAS2, PITPNB, PON2, MFAP3L, CPS1, MALL, SH3BGRL, CHST7, LTB, SSR3, WFDC1, IGFBP1, AVPI1, IFI44, TMEM140, FABP4,
CYTL1, DRG1, CXCL13, ARG1, EDNRB, SLC4A1, TBL1XR1, DEFB1, HSPA1A, PON3, TXNIP, RPS26, GABRP, ACTB, ZC3HAV1, EIF2AK2, IGSF3, COMT, FGA, SCEL, TBX3, LSM5, RNF125, NPL, GLO1,
OAS3, G6PC1, DEGS1, DSP, ATP2B4, TAPBP, ADIPOR2, ACOX1, DHRS11, RDX, OAS1, C1orf56, GTF2I, F5, CTNNB1, ELF5, SLC15A2, PIK3CA, C6orf62, CALML5, UQCRC2, SEMA5A, ITPKB, AHNAK, MCAM

Decreased expression (250):
LCN2, ESR1, MYO5C, DHRS2, LOXL1, AGR2, TFF1, TPM4, DEPTOR, SPRY2, AKR1C3, NHERF1, STXBP2, MMP1, LGR5, G0S2, SCG5, MS4A6A, DACT1, SFRP4, HERPUD1, METRN, MYRF, SLC38A1, DPYSL2,
OLFM4, NID2, RTN2, RARRES1, ANXA3, ADAMTS1, NRCAM, FOXD1, ERBB4, SYNE3, TNNT1, CHI3L1, EGR1, FZD2, IGFBP6, SLC25A32, FBN2, PKM, COL16A1, PDGFRA, MBL2, PAX6, MNDA, IFRD2, VLDLR,
MTA1, CDC20, RPS4Y1, TBC1D16, STUB1, CDKN2A, STC2, SFRP1, CXCL1, SNX7, DACH1, MMP3, AURKB, FUT8, NR2F1, GAS1, GAS6, TCN1, CYBA, PLK2, CLEC11A, PALLD, ELN, IPO13, CALCA,
PTGS2, CCN2, CAMP, SLC7A7, CTSZ, ATP2A3, TIMM9, SMYD3, ALDH1A1, FGL2, FIS1, S100A12, TMEM243, LGR4, STC1, SMAD7, MEIS2, TPBG, PKP2, MYB, P3H2, HIP1, PLAT, DGKZ, BMP4,
TENM4, TAGLN, CRIP1, EEF1A2, RAP1GAP2, EFHD2, BIN1, ARPP19, GATA6, WLS, GRAMD1B, ALDOA, CALB1, ASRGL1, ODC1, NACC2, DUSP4, CASP7, TFF2, SNAPC1, OLFML2A, MATN2, ANKRD10, B3GNT2, WFDC2,
SHB, TYMP, BAX, MOK, HAS2, RNF130, MICAL1, GATM, VAV3, SYNGR2, NAT1, SUCLA2, DLGAP5, PCBP4, DZIP1, ALDH3A1, RESF1, ACTN1, TBC1D9, CD320, SYNJ2, CRISP3, NELL1, HOXC6, HLA-DPA1,
MDFIC, ST18, SLC39A6, PDZK1, TGFB1, KDM5D, CLEC10A, AOX1, SVIL, CNPY3, NLGN4X, NQO1, GNAO1, JMJD6, LRIG1, KANK2, PTGER3, RAB20, TRIM28, GRSF1, SIGIRR, LILRA2, FZD6, PACS2, CDS1,
DDX39A, CLGN, SUB1, TFF3, CTPS1, AP5M1, COMP, MYBL2, KCNE4, PELI2, CUX1, IQGAP2, EEIG1, MOAP1, GABRE, PTK2, PTGER4, TNNC1, TMEM176B, SRF, ASAP2, CCDC81, SNRNP70, DCPH1, FRY,
SELENOT, ZNF423, ABCB6, RALGDS, RNH1, P2RY2, LYZ, TYMS, TNFRSF25, TMEM14A, PXDN, TP53I3, TBC1D9B, TPPP3, HNRNPM, UCP2, CPB1, MICU2, AHR, HSPA14, CDR2L, TMPRSS4, BST2, BCL2, BNC2,
S100A11, MLXIP, TBC1D8, RCAN2, SLC67A1, TPD52L1, AGT, ENC1, UBP1, LGALS1, CALML4, SCD, CDH11, PTPRG, SREBF1, SEMA4D, SLC2A3, INSR, CILP, CEP55, CRYBG3, IARS2, NECTIN3, THBS4, IFITM2

Set: BIK
BCL2-interacting killer (apoptosis-inducing). The protein encoded by this gene shares a critical BH3 domain with other death-promoting proteins, such as BID, BAK, BAD and BAX, that is required for its pro-apoptotic activity, and for interaction with anti-apoptotic members of the BCL2 family, and viral survival-promoting proteins. Since the activity of this protein is suppressed in the presence of survival-promoting proteins, it is suggested as a likely target for anti-apoptotic proteins. [provided by RefSeq, Sep 2011] (NCBI Entrez Gene Database, 638)
Link: https://ncbi.nlm.nih.gov/gene/638
